Organism: Homo sapiens
Source: Enrichr library LINCS L1000 Chem Pert Consensus Sigs
Set type: genes differentially expressed after treatment with a drug or compound
Resource: https://maayanlab.cloud/sigcom-lincs/#/Download

Up-regulated or higher (245):
DSG1, FABP5, PAPSS2, ERC2, LMO4, THBD, FPR1, DOCK4, USP46, DSC1, CD53, PLBD1, TRPS1, ASCL1, PTPRN2, CLEC7A, AIF1, DOCK9, TRA2B, SFPQ, S100A12, ATP6V1B2, LHFPL2, STAM, PPT1,
MS4A6A, RAB20, TMEM135, SCEL, KCNK3, TMEM100, CD86, TSPAN13, NDC1, EIF5A, CTSH, FPR3, PADI2, CRK, FCGR2B, AVIL, MX1, PARP2, TFAP2C, PID1, TNFAIP2, CST6, PTS, CD48, NCK1,
YME1L1, CDC123, CHORDC1, NAT1, CNPY3, PLK1, LAPTM5, ANXA3, TGFBR2, RBP1, PPL, EPHA3, MMP10, KLK7, THBS1, WNT5A, TMBIM4, SCGB1A1, UGT2B17, PBK, DSC3, MS4A4A, SMCO4, SORD, TRIM36,
TRIB2, ITGB2, CD14, CXCL6, OLFM1, LYZ, NMU, CALML5, CSTA, TSC22D1, CAV2, GSTZ1, PRDX2, KLK6, CA2, SEMA3A, NCF2, CLN5, TXNDC9, MNDA, TLR2, PARM1, MXRA5, ST6GALNAC5, MANSC1,
CXCL13, CD163, PLAU, HOPX, CLEC10A, ALOX15B, ALOX5, MARCO, CLEC2B, PTPN13, CPVL, RIN2, FUS, LTF, TGFBI, CHI3L1, FLG, RARRES1, PI3, SLC35F2, PCSK2, LMO3, SYT1, TFRC, DNAJA3,
LIMCH1, P2RY13, AP1S1, IRF8, CHL1, FCER1G, KCNK1, PDZK1IP1, SGCB, HSPA8, FLRT2, ST6GAL1, NPTX2, HSPA4L, UCP2, IMPA2, CERK, CTSC, EGR3, CASK, APOBEC3A, CNTNAP2, GDI2, DAAM1, SYNGR2,
CSF1R, HLF, HPSE, SVIL, CDS1, SHB, FOXO1, CD300A, FCGR3B, TBC1D8, TRIM29, GNE, TMEM14A, NPTXR, HSPH1, GPR37, LAMP3, S100A8, SNX7, TNC, KRT81, KRT1, KLK8, ALCAM, SYBU,
TMEM45A, CLEC4A, SLC1A1, CD1E, COL8A1, ADORA2B, SEPHS1, RCAN1, TLR1, MED6, SCG2, PRSS12, SFTPD, RPA3, FCER1A, BCL2A1, CASP1, SLPI, OSMR, SLC34A2, HMG20B, DEPDC1, CDC20, CCK, EMP2,
S100A9, SCGB2A2, CPM, CXCL1, SLC5A6, ATP5F1C, NEFH, BID, CD55, TM4SF1, SRD5A1, IGSF6, TCIM, KLK10, CX3CR1, IL7R, MMD, DLG5, PAK1, CXADR, TM6SF1, C1QA, EFEMP1, CLDN1, S100A7,
ADA2, VASH1, FLRT3, LRRC1, ADIRF, NEBL, NDUFB5, FSCN1, PIR, ARMCX2, ETV1, MFSD1, DIO2, GABRP, APOD, OLR1, CLDN10, HSPA14, EPHA4, SERPINB4

Down-regulated or lower (246):
DDIT4, DGKD, PIM1, PLPP1, SPINK1, TBX2, FBLN2, CASP10, GNA11, APOH, PHKA2, TNIP1, SPATA20, TRIB3, TRAPPC3, PDIA3, MAPKAPK5, THBS2, IFI35, DES, APOB, WT1, AHSG, GNL2, NUSAP1,
PLAAT4, GOLGA8A, LGALS3, LOXL1, NBPF10, PRSS21, SLIT3, LTBP1, CXCL12, LGR4, MUC1, ZDHHC11, ALDH1A1, KLF2, CA12, ADAMTS1, EMX2, EGFL6, MXI1, CERS2, NOP53, HOXC4, POLR2I, AGR2, DDAH1,
BCL2L1, ZNF432, TESC, POLG2, SH3GL3, CALB1, LGMN, SLC6A8, MGAM, WASHC5, IDH1, ARPP19, PCOLCE2, IGF2BP3, VGLL4, MAN2A1, SPRY1, SLC38A10, GRB14, MSX1, CA9, PPP1R3C, APOM, SULT1C2, LPCAT4,
IGFBP6, HSPB7, NR3C1, GLS, AGTR1, AKR7A3, GRWD1, PAPPA2, MAST4, PLCB1, GOLGA8H, AFP, SERPINB2, TNS1, AKR7A2, SPG11, HMOX1, NFATC3, TUFT1, BTG1, RCAN2, FST, MST1, KLHDC2, LGALS3BP,
HOXB7, PTN, ZFAND3, SUPV3L1, ST6GALNAC2, RNF115, COL15A1, FXYD2, ABCA5, F5, TNF, MEIS1, ERBIN, DACH1, ZNF217, ECM1, CREB1, DHRS2, PVALB, SERPING1, GSTM3, HOMER3, GSTA1, HELZ, RRP12,
SRPX, SCG5, LDHB, PNMA2, CYP27B1, TNPO1, STC2, LAMC1, GALNT11, SORBS1, CNN1, FBN2, FHL2, INPP4B, C5, FBXW4, BEX1, INHBA, PEG10, STXBP1, ACTA2, CBLB, GAL3ST1, FGL1, FEZ1,
BTBD3, IFITM1, REG1A, TOR1A, ZNF423, CYP1B1, MGLL, ATF3, FOLR1, SCNM1, ZNF165, STK32B, TRAFD1, PTP4A3, SPARC, CDH2, ENPP2, GOLM1, MXRA7, AKAP12, TMEM255A, IL17RB, FOXO3, DENND5A, FTH1,
AP3S1, RNF43, CCL5, FHL1, NEK7, ECH1, AHR, PCP4, EFEMP2, GOLPH3L, GPC3, HDDC2, KANK2, BASP1, ASPN, VIM, QSOX1, CKB, TTR, NDRG1, CCNG1, PBLD, KIAA0753, TRAPPC6A, FBLN1,
FAM117A, RHOBTB1, LEPR, C1S, SETBP1, PDGFRB, PLPP3, SLC7A9, PDZK1, MTCL1, SLC17A3, DIPK1A, SLC37A4, CETN3, TNFSF9, LETMD1, VEGFC, CDKN1A, ACTC1, RBM34, MECOM, WASHC4, STK39, PURA, ELMO2,
AGT, PRAME, PRUNE2, JUND, TFF1, GLUL, PODXL, DNMBP, BHLHE40, MYH11, TXNIP, GNAS, TIMP3, LPIN2, MFAP5, PSMD4, ADD3, RRAS2, NOTCH2NLA, SETDB1, APPBP2

Set: Carbarsone
